# Betamethasone-Valerate

Organism: Homo sapiens
Source: Enrichr library LINCS L1000 Chem Pert Consensus Sigs
Set type: genes differentially expressed after treatment with a drug or compound
Resource: https://maayanlab.cloud/sigcom-lincs/#/Download

Up-regulated or higher (241):
BIN1 ISLR C2CD5 KLF9 JUND MICAL1 SLC25A13 SYT17 ENTPD4 CXCL2 BMP2K PTTG1 DALRD3 WDR13 IST1 NDN BAG3 ASB13 WFS1 FADD PPFIBP2 SFI1 ABHD10 STX8 SF3A2
NPRL2 MID1 TLE1 ENC1 LHPP CXCL6 SMPDL3A RABGAP1L MACROD1 ZNF423 CXCL5 GRAMD4 MAGEB2 ABLIM1 HMGN3 LYRM4 NSL1 RYBP ACKR3 CCL20 NRIP3 PFDN5 CHN2 ATRAID GSK3B
GALNT1 ZIC1 TUBA1A WSB1 DNAJA3 PPP2R5E TNFAIP6 PYROXD1 CXCL1 S100A7 FOXO4 CAMKK2 HOMER2 PITX2 LITAF SERPINB1 RLF POP5 AURKAIP1 TOX JMJD6 NCAM1 SCGB1D2 EPHX1 DNAJC12
PBLD JADE1 TNFSF10 SCAND1 SCARB2 TRAPPC3 ZMIZ1 SOBP KHDRBS3 DNAJB14 RAB31 STK39 MT1H FBXL15 IL6 REG3A ASAH1 KIF20A ZWINT PTPRD RGS4 TCEAL1 MAP4K3 KAZN GLA
ARF3 LAMTOR3 DNAJB2 RASSF4 RABEP2 ERLIN2 SPATA20 C1S PRKCZ ARMCX3 DACT1 FOXF1 MT1G ST18 NME3 VEGFA TMEM106C RGS16 TSPAN7 PARN PLTP CAMP SLC25A11 LPAR1 SLC26A2
EIF2D PLPP3 PIN1 ZNF580 LDLRAD4 NDUFA9 RBPMS HADHB PFN2 ATP9A TCEAL9 NR1D2 SPINK1 RAB29 LGMN RNF187 ABCB1 ECI1 RET ABHD17A PLBD1 COA3 ABHD14A C1R AKR7A2
TMSB15A HMG20B S100A12 BBX ZW10 MINK1 HEBP1 ABAT SCGB2A2 SATB1 RETREG2 ZNF91 BMP2 TIMP3 MBP BEX1 TAGLN MYL6B MGAM MMP9 CTSK CHI3L1 STUB1 KAT2B TBX3
DIPK1A KLF2 ENO2 FERMT2 ARPC4 ZNF148 ARMCX1 FHIT GNA11 IL1RN ATG101 MMP2 SEC24C RAB1B RUFY3 RNF167 NFAT5 GTPBP8 SPSB3 ARMCX6 CSRP2 IL1B UGT2A3 ICAM2 WASL
CLCN4 RNPS1 IGF2BP3 SFXN3 MT1F GALNT6 DDIT3 PLEKHA5 JUP WWOX SYNJ2BP RBP1 GSAP ADM CERK RALY RHOB GULP1 SCG5 OLFM4 CXCL14 WDR45 PROM1 MAN1C1 FAM13A
KRAS SULT1C2 EPB41L3 EFNB2 CENPT AGO3 SCO2 PARL PDGFRA CCND1 CXCL8 IQGAP2 PKIG RRAGC ATP6V0E2 PVALB

Down-regulated or lower (245):
ACSL1, ACTR2, ADH1B, ADNP, AEBP1, AHNAK2, AIDA, AKR1C2, AMIGO2, ANP32E, ANXA1, AP2B1, API5, APLP2, APOD, AQP1, ASAP1, ASCC3, ASPH, AZIN1, B3GNT2, BTG3, CA2, CALCRL, CANX,
CAPRIN1, CAV1, CAV2, CBX1, CCNG1, CD8A, CD99, CDK2, CDK5R1, CDKN1A, CES1, CHST2, CLIC4, CNN3, COL4A1, COLEC12, CPA3, CPD, CSTB, CTNNB1, CTSD, DAZAP2, DCTD, DHCR24, DHRS9,
DKK3, DSTN, DTX4, DUSP14, EIF1AY, EIF2S3, EIF5, EIF5A, ELAVL1, ELF1, EMP1, EPS8L2, ERMP1, ESRP1, ETFA, FABP4, FAM120A, FEZ1, FHL2, FHOD3, FKBP5, FOLR1, FOXO1, FXYD3, GJA1,
GLUD2, GNAS, GPC1, GPRC5A, GPX3, GRAMD2B, GSTA1, GSTP1, HDGFL3, HECA, HLA-B, HLA-C, HLA-DPA1, HLA-DPB1, HLA-DRA, HLA-DRB1, HMOX1, HOXB2, HP, HSPA4, HSPH1, HUWE1, ID3, ID4, IFI16,
IFI27, IFI44, IFITM1, IGFBP3, ILF2, INHBA, INHBB, IPO7, IQGAP1, IRS2, ITGA6, IVNS1ABP, JAK1, JPT2, KLK10, LEF1, LPL, LRRC59, LTBP1, MAL, MALL, MBD2, MCL1, ME2, MECOM,
MIA, MICAL2, MOXD1, MS4A1, MUC1, MUC16, MUC5B, MYB, MYC, MYO10, NEDD9, NELL2, NFYA, NOTCH2, NSG1, PAICS, PCSK6, PEA15, PEG3, PELI1, PERP, PIEZO2, PLAC8, PLAT, PLAU,
PNOC, PODXL, POLR2K, PON3, POSTN, PRDX6, PRKACA, PRKAR2B, PRKDC, PRNP, PTBP3, PTP4A1, RAC2, RAD23B, RANBP9, RASGRP3, RBBP4, REC8, RGCC, RGS10, RMND5A, RRP1B, RUNX3, S100A10, S100A2,
SCD, SEC14L1, SELENOP, SEMA3B, SERPINA1, SERPINA5, SERPINE1, SERPINE2, SET, SFRP1, SH3BP5, SHC1, SIGMAR1, SIM2, SIRPA, SLC16A1, SLC1A1, SLC7A1, SLPI, SMARCA5, SMARCC1, SMU1, SNAI2, SON, SPON1,
SQLE, SRF, SRPX, SRSF1, SRSF10, STAR, STT3A, SYPL1, TACSTD2, TAGLN2, TCP1, TFAP2A, TFDP1, TFPI2, TGM2, THBS1, TJP1, TJP2, TMED10, TMEM123, TMEM14B, TMEM230, TMOD3, TMPRSS4, TOB1,
TOMM22, TPD52L1, TRAM1, TRIM22, TSPAN8, TXN, TXNIP, UBE2H, UBR5, UFM1, UGP2, USP1, VAPB, WFDC2, WNK1, WWTR1, YBX3, YIPF5, ZC3H13, ZNF106
